# Genes Changed In Ciliated Ependymal Cells Of zQ175DN Vs WT PMID32681824

Organism: Homo sapiens
Source: Enrichr library HDSigDB Human 2021
Set type: gene signatures collected for Huntington's disease research
Resource: https://www.hdinhd.org/

Genes (428):
AATF, ACAT1, ADAMTS20, ADGRB3, ADK, AGBL3, AHDC1, AK9, AKAP6, AKT3, ALCAM, ALDOA, AMBRA1, AMOTL2, ANK2, ANKRD12, ANKS1A, ANKUB1, AP3D1, APPL2, ARHGAP18, ARHGEF26, ARHGEF33, ARHGEF4, ARID1A,
ARL13B, ARL3, ARMC2, ARMC9, ARVCF, ASH1L, ASIC2, ATP2B1, ATP6V0B, ATXN1, B3GALT1, BAIAP2, BCAR3, BCAS3, BCL9, BOD1L1, BRD10, BRINP3, CAB39L, CABCOCO1, CACNA1A, CACNA1D, CACNA2D3, CACNB2, CADM2,
CADPS, CALD1, CALM1, CAMK2N1, CARMIL1, CCDC88C, CDH12, CEP112, CEP164, CEP290, CERS6, CFAP251, CFAP44, CFAP46, CHCHD6, CHD4, CHD5, CHD8, CHN2, CIT, CMSS1, CNTN1, CNTN4, CNTNAP2, COX10,
CRIM1, CST3, CTDSP2, CTDSPL, CTIF, CTNNA2, CTNND2, CTTNBP2, CUX1, CWF19L2, DAAM1, DAB1, DACH1, DALRD3, DCAKD, DCC, DDR1, DDX5, DGKB, DGKD, DIP2B, DIP2C, DLG2, DNAH2, DNAH6,
DNAH9, DOK6, DPP6, DRC8, DTNA, DTNB, DYNC1H1, DYNC2H1, DYNLL1, EEA1, EIF4G3, EML5, EML6, ENPP5, EPHA6, EPHB1, ERI3, ERICH3, ETNPPL, FAM168A, FAM76A, FARS2, FAU, FBF1, FBXL17,
FER, FGF12, FHIT, FNBP1, FNBP4, FOXN3, FOXO1, FRMD4A, FRMD4B, FRMD5, FRS2, FTO, FZD3, GABRB3, GABRG3, GALK2, GALNT1, GALNT13, GIT2, GLT8D1, GMDS, GNAS, GPATCH8, GPC6, GPM6A,
GPR88, GRIA1, GRIA3, GRID2, GRIK4, GRIP1, GRM7, GULP1, HDAC9, HIPK1, HNRNPLL, HOMER1, HS2ST1, HS6ST3, ID4, IFT56, IFT74, IGF1R, IGSF11, IL1RAPL1, INSR, INVS, ITPKB, ITPR1, JAKMIP2,
JMJD1C, KCND2, KCNIP4, KCNQ5, KCTD16, KDM4C, KIF13B, KIF17, KIF1B, KIF26B, KIF3A, KLF7, KLHL29, KLHL3, KRIT1, LARP1, LGI1, LINGO2, LMNTD1, LRP1B, LRRC1, LRRC45, LRRC4C, LRRC7, LRRTM4,
LSAMP, LUZP1, MACF1, MACROD2, MAGI1, MAML2, MAML3, MAN1A2, MAPK4, MAPRE2, MCU, MDGA2, MEIS2, METAP1D, MIB1, MMP16, MMS19, MNS1, MOG, MPP7, MPZL1, MRO, MT-ATP6, MT-CO1, MT-CO2,
MT-CO3, MT-CYB, MT-ND1, MT-ND2, MT-ND3, MT-ND4, MT-ND4L, MT-ND5, MTUS2, MTX1, MYO1D, MYO5A, NAV2, NBEA, NCAM1, NCAM2, NCOA2, NDC1, NEDD4L, NEGR1, NEK11, NFIX, NFKB1, NIPBL, NKAIN2,
NLGN1, NPHP4, NR3C2, NRBP2, NRG1, NRG3, NRXN1, NRXN3, NSD1, NSF, NXN, ODAD4, OLFM3, OPHN1, OXCT1, OXR1, PBX1, PBXIP1, PCDH9, PCLO, PCMTD2, PDE4D, PDE6H, PENK, PHACTR1,
PHKA1, PIKFYVE, PJA2, PLCB1, PLCB4, PLP1, PLPP3, PLXNA4, PPP1R12A, PPP6R2, PRDX5, PRKAG2, PRKCB, PRRT1, PSD3, PSMD11, PTPRD, PTPRG, PTPRM, PURA, RAB10, RABL2A, RABL2B, RAPGEF1, RASGRF1,
RBCK1, RBFOX1, RBM28, RBM6, RBMS3, RCCD1, RFX4, RGS12, RGS22, RGS9, RMDN1, RNF114, RNF152, RNF213, RNF32, ROBO1, ROBO2, RORA, RPGR, RREB1, RTN4, SAFB2, SCLT1, SEMA6D, SETD4,
SETD5, SGCZ, SH3GLB1, SHISA9, SHROOM3, SIK3, SLC22A17, SLC24A2, SLC24A4, SLC38A1, SLC38A6, SLC4A10, SLC4A4, SLC4A8, SLTM, SMYD3, SNTG1, SNX27, SOBP, SON, SOX5, SOX6, SOX9, SPARCL1, SPATA13,
SPATA17, SPEF2, SPOCK1, SPOCK3, SPTAN1, SRGAP2, SRPK2, SSBP2, SSBP3, ST3GAL6, ST6GAL1, STIM2, STK32A, STOX2, STRBP, SWT1, SYBU, SYNPR, SYT11, TAB2, TAX1BP1, TBC1D32, TBC1D5, TENM2, TENM4,
TGFBR2, THRB, TIMP3, TJP2, TMED9, TMEM108, TMEM164, TMEM178B, TMEM245, TMEM67, TMT1A, TMX4, TNIK, TNRC6C, TOGARAM2, TOM1L1, TOM1L2, TPM1, TPRKB, TRPC1, TTC14, TTC17, TTC8, TTLL3, TTLL8,
TTR, TXLNG, UBE2E2, UBE2W, UBN2, UBR5, UBXN11, UBXN2B, UNC79, UPF3B, USP24, USP34, VTI1A, WARS2, WDFY3, WDR17, WDR20, WDR7, WNK2, WWC1, XYLT1, ZC2HC1A, ZC3H12C, ZFAND4, ZFAND5,
ZNF385B, ZNF652, ZZZ3

Study: PMID:32681824
